Organism: Homo sapiens
Source: Enrichr library LINCS L1000 Chem Pert
Set type: genes differentially expressed after treatment with a drug or compound
Resource: https://clue.io/

Up-regulated or higher (65):
- HSPH1 (heat shock protein family H (Hsp110) member 1)
- SOX9 (SRY-box transcription factor 9)
- AREG (amphiregulin)
- CHAC1 (ChaC glutathione specific gamma-glutamylcyclotransferase 1)
- CCN2 (cellular communication network factor 2)
- SERPINH1 (serpin family H member 1)
- TFPI2 (tissue factor pathway inhibitor 2)
- NR4A2 (nuclear receptor subfamily 4 group A member 2)
- TFPI (tissue factor pathway inhibitor)
- GADD45B (growth arrest and DNA damage inducible beta)
- BAG3 (BAG cochaperone 3)
- DUSP2 (dual specificity phosphatase 2)
- XIST (X inactive specific transcript)
- HMOX1 (heme oxygenase 1)
- TUBB2A (tubulin beta 2A class IIa)
- HSPA8 (heat shock protein family A (Hsp70) member 8)
- FOSL1 (FOS like 1, AP-1 transcription factor subunit)
- IER2 (immediate early response 2)
- ARC (activity regulated cytoskeleton associated protein)
- EGR3 (early growth response 3)
- TGFBR2 (transforming growth factor beta receptor 2)
- DHDDS (dehydrodolichyl diphosphate synthase subunit)
- DUSP5 (dual specificity phosphatase 5)
- DUSP1 (dual specificity phosphatase 1)
- AZGP1 (alpha-2-glycoprotein 1, zinc-binding)
- TEX30 (testis expressed 30)
- JMJD6 (jumonji domain containing 6, arginine demethylase and lysine hydroxylase)
- JUN (Jun proto-oncogene, AP-1 transcription factor subunit)
- CCN1 (cellular communication network factor 1)
- ID4 (inhibitor of DNA binding 4)
- EGR2 (early growth response 2)
- ATF3 (activating transcription factor 3)
- KLF2 (KLF transcription factor 2)
- ZBTB16 (zinc finger and BTB domain containing 16)
- P4HA2 (prolyl 4-hydroxylase subunit alpha 2)
- SRGN (serglycin)
- JUNB (JunB proto-oncogene, AP-1 transcription factor subunit)
- ALDH8A1 (aldehyde dehydrogenase 8 family member A1)
- LUM (lumican)
- RHOB (ras homolog family member B)
- DNAJB4 (DnaJ heat shock protein family (Hsp40) member B4)
- HBB (hemoglobin subunit beta)
- LIF (LIF interleukin 6 family cytokine)
- GEM (GTP binding protein overexpressed in skeletal muscle)
- MPO (myeloperoxidase)
- IGFBP4 (insulin like growth factor binding protein 4)
- TNFRSF12A (TNF receptor superfamily member 12A)
- ODC1 (ornithine decarboxylase 1)
- SPP1 (secreted phosphoprotein 1)
- CD52 (CD52 molecule)
- UCP2 (uncoupling protein 2)
- DNAJB1 (DnaJ heat shock protein family (Hsp40) member B1)
- LOC100272216
- CNOT4 (CCR4-NOT transcription complex subunit 4)
- NR4A1 (nuclear receptor subfamily 4 group A member 1)
- FOSB (FosB proto-oncogene, AP-1 transcription factor subunit)
- NT5E (5'-nucleotidase ecto)
- ZBTB18 (zinc finger and BTB domain containing 18)
- HSPA6 (heat shock protein family A (Hsp70) member 6)
- FOS (Fos proto-oncogene, AP-1 transcription factor subunit)
- EGR1 (early growth response 1)
- CKS2 (CDC28 protein kinase regulatory subunit 2)
- ZFP36 (ZFP36 zinc finger CCCH-type)
- HSPA1A (heat shock protein family A (Hsp70) member 1A)
- DDIT4 (DNA damage inducible transcript 4)

Down-regulated or lower (60):
- NR3C1 (nuclear receptor subfamily 3 group C member 1)
- SLPI (secretory leukocyte peptidase inhibitor)
- MYC (MYC proto-oncogene, bHLH transcription factor)
- CXCL14 (C-X-C motif chemokine ligand 14)
- MEIS1 (Meis homeobox 1)
- RGS4 (regulator of G protein signaling 4)
- SST (somatostatin)
- ACKR3 (atypical chemokine receptor 3)
- TNFSF10 (TNF superfamily member 10)
- ACTG2 (actin gamma 2, smooth muscle)
- ENC1 (ectodermal-neural cortex 1)
- CAPN3 (calpain 3)
- PIP5K1B (phosphatidylinositol-4-phosphate 5-kinase type 1 beta)
- KIF20A (kinesin family member 20A)
- CAMKK2 (calcium/calmodulin dependent protein kinase kinase 2)
- IGFBP2 (insulin like growth factor binding protein 2)
- TFAP2C (transcription factor AP-2 gamma)
- EIF5 (eukaryotic translation initiation factor 5)
- MYH11 (myosin heavy chain 11)
- SOX4 (SRY-box transcription factor 4)
- SPON1 (spondin 1)
- PROM1 (prominin 1)
- VLDLR (very low density lipoprotein receptor)
- CDH11 (cadherin 11)
- TCF4 (transcription factor 4)
- RAB11FIP1 (RAB11 family interacting protein 1)
- SNAP25 (synaptosome associated protein 25)
- NRGN (neurogranin)
- PEG10 (paternally expressed 10)
- UBL3 (ubiquitin like 3)
- DDX3Y (DEAD-box helicase 3 Y-linked)
- NFKBIA (NFKB inhibitor alpha)
- MYLK (myosin light chain kinase)
- RPS4Y1 (ribosomal protein S4 Y-linked 1)
- TCF7L2 (transcription factor 7 like 2)
- SLC25A14 (solute carrier family 25 member 14)
- LPAR6 (lysophosphatidic acid receptor 6)
- NUPR1 (nuclear protein 1, transcriptional regulator)
- KLF5 (KLF transcription factor 5)
- TRD (T cell receptor delta locus)
- BTBD3 (BTB domain containing 3)
- LMO4 (LIM domain only 4)
- PI3 (peptidase inhibitor 3)
- ZNF652 (zinc finger protein 652)
- ATP2B1 (ATPase plasma membrane Ca2+ transporting 1)
- BCL11A (BCL11 transcription factor A)
- SLC16A1 (solute carrier family 16 member 1)
- AQP3 (aquaporin 3 (Gill blood group))
- RFX5 (regulatory factor X5)
- NEDD9 (neural precursor cell expressed, developmentally down-regulated 9)
- GPRC5B (G protein-coupled receptor class C group 5 member B)
- LAMP5 (lysosome associated membrane protein 5)
- DLK1 (delta like non-canonical Notch ligand 1)
- FKBP1A (FKBP prolyl isomerase 1A)
- CSTA (cystatin A)
- GATA3 (GATA binding protein 3)
- TNS3 (tensin 3)
- GAS7 (growth arrest specific 7)
- MEF2C (myocyte enhancer factor 2C)
- ALDH3A2 (aldehyde dehydrogenase 3 family member A2)

Gene set: LJP006 MCF7 3H-withaferin-a-10
